# Voriconazole_SW 1088

Organism: Homo sapiens
Source: Harmonizome dataset Tahoe Therapeutics Tahoe 100M Perturbation Atlas
Set type: drug perturbation
Association: gene-drug perturbation associations by differential expression of gene following drug perturbation
Measurement: gene expression by RNA-seq

Voriconazole perturbation in SW 1088 cell line (Tahoe Therapeutics)

Increased expression (100):
IGFBP3, SERPINE1, TENT5A, COL6A3, ANLN, TTC3, AKAP12, CDH13, PTPN14, SPARC, ELL2, NRXN3, GARS1, XPO1, CDKAL1, COG5, TM4SF1, FTH1, HSPA5, ERRFI1, TMBIM6, CALM2, COPA, EFNA5, TNKS,
LOXL2, GPSM2, NDRG1, AVL9, MMAB, AGO3, PSD3, AP3S1, RRM2, DKK3, PAPOLA, LMO7, STC1, TTK, FAM13B, TOP2A, FNIP1, RPL7, MKI67, ITCH, P4HA1, SEC24A, PDE10A, PRKCA, FBXL5,
COL5A1, MYOF, FAM168A, EGR1, SNX3, TMF1, ARRDC3, AP3B1, NFX1, INSIG2, IFT25, GBE1, DIAPH3, NOTCH2, UBAP2L, ERO1A, PSMC2, LIMS1, RNF24, ECT2, PDCD4, RPL34, SRGN, UPF2, CAPN2,
ARL6IP1, TOM1L2, KIF18A, PUM2, TMEM167A, TRIP12, GAS2L3, CKAP2, RNF145, BUB1, VPS13B, EMP3, IKBIP, AP1G1, LUC7L2, PPP3R1, MAP1B, SNX13, SAMD4A, PAG1, SMC4, NUP153, BNIP3, YME1L1, INCENP

Decreased expression (100):
TMSB10, ZC3HAV1, GAPDH, ENO1, HLA-B, SDC4, UBC, VIM, SPAG9, AHNAK, GRB10, COL1A1, SMAD3, HSP90B1, SERPINE2, TGFBI, WTAP, SRPK2, MAP4K4, ANXA5, HYCC1, H3-3B, ITGB1, GLS2, PHLDA1,
JUN, AKT3, SLC2A3, IMMP2L, ITGA3, DNAJC3, FLNA, CDK6, CALD1, GLIS3, PDIA3, TPT1, SEPTIN7, B4GALT5, LAMC1, MT2A, NUCKS1, UBE2H, RPLP1, LDHA, LRRFIP1, PPFIBP1, MARCKS, KANSL1, TXNIP,
CSDE1, RTN4, AGAP1, ARID4B, QKI, CXCL8, SEC31A, TIMP3, APLP2, IL6, RSAD2, ANXA2, HS2ST1, RRBP1, SRRM2, FLNB, SMCHD1, DCBLD2, PALM2AKAP2, PTMA, DPY19L1, ATRX, PLOD2, TPM3, ARID5B,
GNAQ, WAC, BZW1, DPYD, RBM5, NAP1L1, RPS6, HDLBP, CD44, ERC2, PTPRA, GANAB, DIAPH1, AFAP1, TRA2A, TRIM56, NR3C1, CTNNB1, SEC24D, PAFAH1B1, CDK19, SCARB2, S100A10, PTK2, FEZ2
